Organism: Mus musculus
Source: Enrichr library SysMyo Muscle Gene Sets
Set type: genes differentially expressed in disease samples or models against controls
Resource: http://sys-myo.rhcloud.com/

Up-regulated or higher (175):
C1qtnf12, Serpina1c, Trim13, Gm43682, Slc8a3, Rhbg, Spon2, Castor2, Tmem176b, Tnfaip2, Mob1a, Rgma, Dnajc12, Gm15417, Katnal2, Itpkb, Maob, Zfp715, Rnf123, Trp53i13, Hs6st2, Ehd3, Slc16a2, Myog, Vps37c,
Ssbp4, Cxxc5, Nrsn2, Ntng2, Ksr1, Egf, Avil, 4930512H18Rik, Uckl1, Rps6kc1, Osbp, Lmf1, Parp4, Gm4992, Ccrl2, Slc35d1, Sfmbt1, Depdc7, Dennd2b, Naprt, Rapgef3, Klf4, Tas1r1, Gspt1, Stbd1,
Pigp, D030056L22Rik, Rab8b, Nmi, Zfp703, Ciao1, Dcun1d1, She, Lrg1, Pim1, Gas2, Iffo1, RP23-281H4.12, Exoc3l4, Prcp, Hpn, Ipo13, Gch1, Fyco1, Psme1, Abcd1, Ift122, Ice1, Bmper, Rhno1,
Tsc22d4, Ces1f, Tmem52, Irs3, Prmt2ip, Dmrt2, Adamtsl5, Stard10, Sh3rf2, Klf16, Rab15, Tmem176a, Retn, Junb, Septin11, Apoc1, Prdm1, Chdh, Cenpp, Clu, Tpm3, Ptpa, Abhd1, Klf10, Sh3glb2,
Bsg, Gfra1, Dlc1, Gpr155, Pdgfb, Togaram2, Fgfbp1, Mapk12, Bend3, Usp12, Hsd17b10, Rbm3, Mamdc2, Dennd2c, Rpia, Ndufaf3, Snx24, Erg28, Ldaf1, Chsy1, Cnn2, Itgb1bp2, Smim8, Metrnl, Sbk1,
Cox6a2, Inpp4a, Cpq, Vma22, Twsg1, Bmp2, Pcp4l1, 2310015D24Rik, Bclaf3, Ndrg3, Parp12, Dap3, Ccnd1, S100a13, Gamt, Klhl30, Bcl6b, Mc5r, Slc22a2, Cyp1a1, Zfp106, Slc47a1, Entrep1, 1110046J04Rik, Lgmn,
Ak4, Neurl2, Herc4, Orm3, Gstk1, Gpc4, Ppp1r15a, Rab11fip5, Unc119b, Bscl2, Serpinb1a, Sln, Zdhhc21, Abhd8, Slc25a25, Ctdsp2, Sema4d, Cdh13, Zfp956, Klhl40, Tnni1, Med14, Ebpl, Akr7a5, Gm26752

Gene set: MGS1441 Murine quad STAT5ab KO v WT GSE14710
Study: GSE14710
